Gene list: Pralsetinib_SW 900
Species: Homo sapiens
Database: Harmonizome dataset Tahoe Therapeutics Tahoe 100M Perturbation Atlas
Description: Pralsetinib perturbation in SW 900 cell line (Tahoe Therapeutics)
Set type: drug perturbation
Association: gene-drug perturbation associations by differential expression of gene following drug perturbation
Measurement: gene expression by RNA-seq

Increased expression (100):
HSP90AA1, HSP90AB1, STC2, ZSWIM6, HSP90B1, CANX, FAT1, ENO1, MYOF, NPM1, HIVEP2, NR3C1, INTS6, NFE2L2, HERC4, CD109, MYH9, ATP1B1, PPP1R15A, SPTBN1, RPS12, DSTN, CALR, ABL2, SOD2,
CXCL8, CRIM1, KCNMA1, TIPARP, BZW1, SEMA4A, EXT1, TRIO, PLIN2, GPATCH2L, AEBP2, TUG1, DNAJC5, ATP2B1, RACK1, PDLIM5, GALNT2, HSPA8, SQSTM1, PLOD2, PCBP3, RUNX1, AKAP12, TUFT1, TTC3,
EEF1A1, ERRFI1, DNAJA1, AGPAT4, SAMD4A, AHRR, UBAP2, HSPD1, RAB10, RBPMS, DSG2, RASAL2, TBC1D8, FNIP1, MACF1, CEMIP2, B2M, SEMA3C, CCDC138, CTBP2, NPAS2, PDIA4, APP, ENAH, TMF1,
GPC6, NFE2L1, PTPRK, RPS27A, PLK2, DST, TNFAIP3, MYL6, LHFPL2, BNIP3L, AKAP13, SIPA1L2, ATF6, NXN, FERMT2, MMP13, SRRM2, SCFD1, CADM1, RPLP0, RPS3, HSPH1, RFX2, MB21D2, ASAP1

Decreased expression (100):
GAPDH, FN1, NRG1, NAMPT, PTGS2, HMGA2, ITGA1, IFI27, TMSB10, TMEM156, CYP1B1, OSMR, HIF1A, ITGA2, P4HB, NRP1, ETV1, MCTP2, HLA-B, TMEM165, FTH1, RBPJ, S100A6, NDRG1, TXNIP,
MT2A, POLR2A, GPCPD1, FNBP1, KLHL5, RTN4, SMOX, LY6E, NPC1, ACTN4, RICTOR, ARID4B, PTPN12, FNDC3B, PKM, ITGB5, RPS21, PELO, RPL35A, HMGA1, FOXP1, RBM39, B4GALT5, EGR1, FTL,
MAP3K2, SOX4, PHLDA1, GLIS3, ZMYND8, ACBD3, EPS8, GNAS, NUCKS1, UBE2K, CDC27, ABCA1, ETV6, RRBP1, SPRED2, SYT1, RAB1A, TM9SF3, PTK2, RBM25, SMURF2, CD44, UGCG, IER3, IFI16,
TGFA, PNISR, PTBP3, MKI67, PDE8A, SMURF1, DUSP5, TMEM263, MAP4K4, DDX5, GBE1, DNAH5, CDCP1, RASSF8, ZNF292, RPS11, P4HA1, TFPI, ITGA3, SLC20A1, ITGB1, TSC22D1, YWHAZ, STAT1, FAF2
